Organism: Homo sapiens
Source: Harmonizome dataset Tahoe Therapeutics Tahoe 100M Perturbation Atlas
Set type: drug perturbation
Association: gene-drug perturbation associations by differential expression of gene following drug perturbation
Measurement: gene expression by RNA-seq

Increased expression (100):
NRG1, ZSWIM6, HMGA2, ASPH, EXT1, GAPDH, ERRFI1, KCNMA1, AKAP12, ATP2B1, LIMCH1, GRB10, ABL2, TRIO, HIVEP2, EFNA5, FNDC3B, RASAL2, HSP90B1, HIPK2, PITPNC1, SLC5A3, RAI14, VCL, INTS6,
CRIM1, DCBLD2, RABGEF1, SQSTM1, ARIH1, STC2, CAMK1D, GBE1, TBC1D8, PDLIM5, GPATCH2L, CLIP2, SEMA4A, CD55, ATF6, PLCB1, NTN4, APBB2, ENO1, MRPS6, LOXL2, NR3C1, CDH11, PHLDA1, TANC2,
ITGA1, AGPAT4, PALLD, SLC35F3, SOX9, FOS, DUSP6, AHNAK, HSP90AA1, PRKCA, MCL1, FOSB, ITGA2, TM4SF1, CTBP2, S100A10, FNDC3A, ATXN1, GLIS3, HERC4, AEBP2, LOC102724023, PDIA4, EGFR, OSBPL8,
LHFPL2, MBNL1, RAB7A, MAP1B, MYO1E, RFX2, SYT1, SH3KBP1, MYOF, ENO2, PPP1R15A, RND3, PSD3, MACF1, FN1, PLIN2, GOLGB1, PLOD2, SVIL, GPC6, ACTG1, NFATC2, UBAP2, PDE4D, SEC31A

Decreased expression (100):
NAMPT, CYP1B1, HIF1A, CENPF, HNRNPH1, PRRC2C, RBM25, RBM39, ASPM, RBPJ, MKI67, OGA, MIS18BP1, RNF145, NEK7, ZNF292, RPS6, HNRNPU, TOP2A, TAF1D, B4GALT5, TPR, MARCHF6, PNISR, GPCPD1,
ANLN, NAP1L1, UGCG, RICTOR, RPL26, LUC7L3, ETNK1, OSMR, FBXL5, SREK1, PELO, ZMYM2, PTPN12, KTN1, MAP4K4, PABPC1, FTL, DIAPH3, IRAK3, PPP2R2A, XPO1, MAP3K2, RTN4, WAC, UBR5,
NPM1, FAM168B, TM9SF3, RAB8B, UBE2K, TENT2, NUP58, ZFR, DHX15, TNPO1, RAB18, TPX2, FAF2, PTBP3, RPS2, CAPZA1, HDGF, APOLD1, SMOX, ADD3, SCLT1, SPRED1, HMGB3, WDR43, NUCKS1,
TBL1XR1, TXNRD1, ITGB1, ARL6IP1, RAB6A, CAB39, ARHGEF12, AHR, EIF3E, TNPO3, HOMER2, CKAP2, SS18, SH3GLB1, BTAF1, SPTBN1, GCC2, NEMF, UQCRB, SINHCAF, EPS8, CENPE, ECT2, RAD21, RBM33

Set: DT-061_SW 900
DT-061 perturbation in SW 900 cell line (Tahoe Therapeutics)
